Organism: Homo sapiens
Source: Harmonizome dataset CM4AI KOLF21J CRISPRi Gene Perturbation Atlas
Set type: gene perturbation
Association: gene-gene perturbation associations by differential expression of gene A following perturbation of gene B
Measurement: gene expression by RNA-seq

Increased expression (258):
S100G, ABCC3, OPRK1, KRT80, AHSG, ERVFRD-1, GABRG1, GTF2A1L, CYP2C19, SYTL4, CPA2, C7orf57, RGS22, CLEC19A, PCDHGA11, ERICH6, LOX, SPAAR, GALR3, NPM2, H2BC8, SERTM1, PCDHGB4, NWD2, TMEM82,
ABRA, CABCOCO1, MUC1, MAGEA2, FOXA1, MS4A6E, CX3CL1, SIX3, PDE6C, NAPSA, LRRD1, CHADL, ZNF503, NDRG1, ALOX15, CD1D, TMEM176A, LYST, GLYAT, C3orf22, GNAT2, GNAT3, MMP20, C1orf141, MS4A15,
TMEM71, KCNE4, CPB1, BSX, CXCL2, CCL5, PAX3, CACNA1I, LYVE1, CCL3L3, GYPB, MFAP5, GIMAP4, NRROS, MAGED4, LOC114841035, ERVW-1, GIPC3, MLN, SLC2A5, RSPH4A, LMNTD1, IFIT1B, FOXC1, RAB36,
FCMR, C15orf62, ASDURF, MYOCOS, LOC122526780, SMIM45, RHEX, TMEM238L, LY6L, DEFB131B, GARIN1A, ERFE, MATCAP2, DNAI7, GASK1B, SYT15, FAM107A, PTP4A1, AMHR2, OR51B5, THPO, ITK, IRF5, CLDN9, TUBA3E,
GGT5, PCDHA4, LIPC, DMBX1, GZMM, CNTN6, PLEK2, ARHGAP15, CNTFR, CCR4, EXOC3L4, MYOC, C6orf118, C1QTNF8, SH3TC2, HSPB6, OR2A25, HOGA1, BAHCC1, PCDH12, EMP1, PPP1R14D, CER1, EMILIN1, ZP2,
TBPL2, PLA1A, ERMN, FBXO47, CPZ, PRSS54, C20orf144, PTGDR, CHRNA2, PCDHGB2, C22orf42, IL17REL, PTGIR, GCOM1, KLHL6, CST7, LCN1, MR1, KLF2, MRGPRE, GOLGA6B, SPINK9, KRTAP5-11, HUS1B, MAMLD1,
IRGM, TSNAXIP1, FAM209A, POTEF, ZGLP1, TRHR, SERPINB7, AGBL1, SLCO1C1, FKBP1C, RGS11, PADI2, PGM5, TCN1, HMX3, DBH, OR2B11, ERAP2, FAM9B, MAGEA12, ERVV-1, GALNTL5, SIGLEC15, CTSO, DAPL1,
WFDC10A, PTGS1, SLC17A2, MOS, C1orf105, GALNT15, CIB3, CCDC78, LRRC38, GPAT2, CDC42EP1, DCP2, DKK2, PRIMA1, FKBP2, B9D2, BEAN1, TET1, CILK1, PPIB, LATS1, RPL18A, POLR3K, BRF2, EVC2,
ODAD3, UQCR11, EIF4E1B, DGAT2L6, ECE2, ITFG2, SLC35H1, STAT5B, CCL26, TOM1L1, IL16, NOTCH4, E2F6, ARMCX1, HTR3E, LAGE3, C14orf93, MORC2, GREP1, SUCLA2, IRF2BP2, PTGR3, SPRYD4, PAQR8, GAK,
NAA25, ZNF587B, SART1, ADSL, SNRPG, LTBP3, RSRC1, EFNA4, SNAPIN, HDGFL3, SCARB1, BICDL1, SELENOP, PTEN, TSSK6, HECW1, NME7, TIGD2, YAP1, YY2, HMX2, ACHE, H2AC21, AKAP12, CEND1,
NFYB, DHDH, GREM2, GRHL1, TNFSF13, ZNF180, ZBTB38, CD320

Decreased expression (106):
C6orf163 NIBAN3 SLC7A14 KLK7 CD53 RENBP GOLGA6A SYCP1 C2orf66 ZNF396 OR56A4 HHAT ZNF641 HSF1 HS1BP3 PTPRB AP1S2 AMDHD1 KYNU NOSIP ETV3L MEIS1 SPMIP3 RUNDC3B SLC26A4
SYNPO2L ATP5MGL MARCHF10 ITGB7 DRD4 GYPE CTRL PGBDF VSTM1 WDR31 KCP MARCHF2 ZNF605 H4C9 MRPL45 PLCH1 SPG11 UBTD1 URGCP PGAP4 MAP3K21 GNAI1 CDPF1 SYT12 GPR18
PRLR C7orf25 FBP1 KMT5B AIRIM GUK1 EPN2 MIB1 ADD2 GCNA ETAA1 VBP1 LIN52 COL14A1 SNX33 GLMN ZBTB6 SPEF2 CYB561D1 PTPDC1 POLD4 PACRGL SLC12A5 KLHL32 GALNT4
RBM4B PSPH CDYL RFC3 ZNF428 INPP5A TCF7 ARC SH2D5 CHD5 FUT4 NAT1 SLC35F6 LRP12 SLC35B2 C20orf96 UST CAMK2G WRN RWDD2B RCAN3 COMMD7 EPOR ABHD10 CCDC127
PTPN9 LEFTY1 JADE1 MECR CACNA2D3 ZNRF3

Set: ADA2
